Organism: Homo sapiens
Source: Harmonizome dataset Tahoe Therapeutics Tahoe 100M Perturbation Atlas
Set type: drug perturbation
Association: gene-drug perturbation associations by differential expression of gene following drug perturbation
Measurement: gene expression by RNA-seq

Increased expression (94):
NRG1 PHLDA1 TFPI2 DNAJC5 STAU1 UBA6 SFTPA2 EIF3E APP ENAH ZNF292 DHX15 NPM1 GPRC5A CDC73 WAC KMT2C NEDD4L CLTC UBE2D3 EZR AHR DCBLD2 KIF13A NEK7
ANKRD17 TSC22D2 KMT2E PTPN12 CTNNA1 HSP90AA1 MKLN1 PPP2R2A FAT1 FN1 RAB1A TANC2 SPAG9 EPS8 TRA2A FTH1 TFG MACF1 LDHA SPTBN1 PCBP2 CLMN NDRG1 MYCBP2 RTN4
USP3 ARID4B NAP1L1 DSCAM ZMYND8 NAMPT PDIA3 PRRC2C KDM3A CALM1 KTN1 SETD5 BNIP3L STC1 HNRNPC CD44 PTK2 ERRFI1 NFIA ARHGAP26 HSP90AB1 MYO1E DIAPH2 JMJD1C CXCL8
PTMA TBC1D22A ANXA2 PRELID2 SIPA1L3 RPL23 PPFIBP1 ZCCHC7 RPS8 MED13 MMAB PGK1 PLEKHA5 RAD51B EXOC6B KANSL1 ACTG1 RPL19 ESYT2

Decreased expression (100):
GAPDH, IGF2, GNPDA1, GBE1, ROBO2, CD55, PLOD2, IGFBP3, IMMP2L, CANX, FNDC3B, PDE4D, FTL, ELL2, DST, OGA, CCNI, PSD3, ASPH, SEMA3A, FNDC3A, TENM3, MT2A, GPC6, HSPA5,
ANKRD12, NALF1, HSP90B1, FAM13A, RAB10, TRIO, RPL26, DOCK5, TMSB10, WSB1, MAML2, PITPNC1, NCOR1, HOOK2, TPT1, EFNA5, P4HB, EXT1, EIF1, KDM4C, AKAP12, CDKAL1, ZBTB20, TPR, GNB1,
NF1, EEF2, BIRC6, RPS6, PLCB1, UBR5, AFF4, P4HA1, EGFR, AKAP13, AKAP9, ARFGEF2, SERPINE2, RPL35A, ITGB1, KDM2A, PKM, VIM, PABPC1, USP34, NFAT5, BAZ2B, PRKCA, SRRM2, CNOT2,
RPLP1, RICTOR, ENO1, ASH1L, HELZ, CTNNB1, ERO1A, MARCHF6, WNK1, PDE8A, ZFAND3, PDE10A, FMNL2, MATR3, SBF2, NBAS, RORA, GARS1, RBM39, CPEB2, RUNX1, AGAP1, HNRNPA2B1, RBPJ, SMYD3

Gene list: (S)-Crizotinib_NCI-H596
(S)-Crizotinib perturbation in NCI-H596 cell line (Tahoe Therapeutics)
